BRD-K61386375
Homo sapiens, Harmonizome dataset LINCS L1000 CMAP Chemical Perturbation Consensus Signatures

Set type: small molecule perturbation
Association: gene-small molecule associations by differential expression of gene following small molecule perturbation
Measurement: gene expression by L1000 assay

Increased expression (233):
CTSD, GNAI2, COLQ, TOP6BL, PPP6R1, GPC1, PNPLA2, TMED9, ATP1A1, CDK2AP2, ARID3B, BLTP2, KIF22, SND1, RAD9A, UBXN7, LRRC36, RAB3A, CTSZ, DLST, HNRNPA0, CDK5R1, TTC3, FUS, SREBF2,
ZNF768, KDM2A, PRR14, RUNDC3A, PHKG2, SMARCD2, PEX16, PYGB, EPHB6, GOLGA2, UTY, ARHGAP17, CNTNAP1, RETSAT, CD81, LMTK2, MAP1S, SLC1A1, DOCK3, B4GAT1, EIF4A3, CCS, ATP6V1H, GPR107, BAK1,
DHX9, CARS1, NASP, OAZ2, PTPN1, DNM2, HLA-E, SUGP1, TAF15, ARHGAP44, MNMIP1, HLA-B, SON, LMAN2, AAMP, MGLL, DYRK1B, CSNK2A1, ADAM15, TRIM28, SIRT6, CUL4B, PER1, TCOF1, PI4KA,
TRPM4, RBBP5, AHCYL1, CSK, ATP13A2, PSAP, PITPNM1, TGM5, TUBA8, HECTD3, TNNI3, PRKACA, COPG1, JAK1, KIAA0513, VPS13D, CBS, STX1A, CPT1A, GRAMD2B, DTX4, CDKN1A, TNK2, MAP3K5, KAT6A,
SV2A, CEACAM1, MEF2D, NCAPD2, SYNE2, CBX6, TRAF4, AGER, SYP, POLG, SOX2, TRAK1, SSBP3, PRSS12, SYPL1, ANKHD1, NAPA, ENTPD6, CLPTM1, CNOT6, NPDC1, ILKAP, LUC7L, SGK2, ZNF281,
SMARCA5, SAMD9, NADSYN1, IQGAP1, LIMK1, ULK1, OSBP, GLI3, MAST3, LRRFIP1, NAB2, AP3B2, CDV3, GIT1, MRTFA, GCC1, PRRC2A, STAT2, GRK2, ZDHHC13, ZER1, EPN1, DHRS9, MMP15, WIPF2,
CELSR2, TACC1, RBM5, SLC28A3, PASK, DOHH, INSR, NCAN, MTDH, TFRC, ARNT, PPP1R10, TALDO1, SCAMP2, DHX8, YTHDC1, FRMD4A, EFNA3, KIFC1, AKAP17A, ACOT7, RANGAP1, CLIP2, BCORL1, FURIN,
ASRGL1, MAPT, NKRF, UBE2H, THRAP3, CCT8, SBF1, PNPLA6, EEF1A2, POU2F2, HMGA1, TULP4, RELA, GET1, SLC35C1, DDX3Y, ATOSB, C2CD2L, RASA3, GPRIN2, CASR, RTN3, GPA33, APH1A, NRDC,
RBM38, UBA1, PDCD4, SYN1, ZDHHC11, TMEM259, TOX4, TRIM25, EZR, ILRUN, GFOD2, COPA, MYBL2, CDT1, SNRNP200, VCP, RASSF7, BBC3, MLEC, GPM6A, SUPT6H, MAPK3, ABCA7, TST, CTR9,
IGFBP2, SERINC1, CEPT1, BAHD1, INE1, P4HB, DPYSL2, MED9

Decreased expression (302):
SNAPC5, BRIX1, TRMT61B, RXYLT1, GPN1, ZIC4, ATF1, WIPF1, TIPIN, REXO2, FERRY3, NOC3L, CTSK, PRIM1, ICAM2, NDUFAF4, RNASEH2B, APIP, KERA, WASHC3, MYEF2, LRRC17, MAGOHB, ANAPC13, DERA,
NUP37, GRM8, QTMAN, THPO, DNAJA3, RBFA, GZMA, RRP15, TTC27, CYP24A1, STAG2, COA3, MRPS33, GEMIN6, NUP54, GCFC2, MCTP1, MRPL46, FXN, PMFBP1, TRPV5, SMYD2, NDN, PNPLA4, IQCH,
MAGEB1, METTL5, EEF1E1, MED21, FSTL4, RPP40, INTS9, THYN1, MATN3, PCCB, TEX41, C1orf21, PLXDC1, DKK4, LAIR2, HMG20A, CCDC91, XPA, COPZ1, GABRG2, FCGR3B, ARHGAP15, PUM3, DDX47, ANAPC10,
CAMKK2, KRAS, RPL23AP7, PFDN4, NT5M, GPR65, CD160, RPP30, GINS2, POLE2, SPX, STK32B, ECM2, IL1B, IL26, UTP11, SMUG1, EMC6, STRN3, STXBP2, TIMM8A, CHAD, MPHOSPH9, ZBTB20, PDX1,
COCH, YARS2, NDE1, H2BC3, DIMT1, APOO, STAMBP, CST1, PYROXD1, MAK16, TMEM268, COQ7, PLEKHA5, CD58, LARS2, CC2D2B, CPB1, CCDC59, TZMP1, FAM149B1, TTC31, NIBAN1, ADSL, WDR12, SOCS5,
TXNDC15, TMEM258, ZNF236, TIMM9, CASP1, NRIP2, MYRIP, MNAT1, STEEP1, NAT8B, MPG, SCAND1, XRCC4, BMP2K, TLL1, HOXA7, PPM1F, CYP7B1, CDH9, CACNA1G, CISD1, SLC13A1, ENTPD1, MED27, DUS4L,
GIMAP6, GNGT1, DET1, H2AZ1, HAVCR1, NUP42, PDLIM1, CHML, CTSC, GIN1, ZWINT, ARB2A, MAPKAPK5, WSCD2, PDE4D, EIF2D, PTRH2, MRPL42, NSL1, RNGTT, EIF4E, GABRR1, ANO2, TGFBRAP1, MTX2,
XPO4, SULT1E1, HHIPL2, MORC1, TRPC3, DAB1, OMD, SHLD2, RFC3, TCEAL1, UTP25, COMMD8, ASB9, CPQ, SMC5, C3orf18, TAS2R4, LSM6, TIMM22, CAPN6, NEUROD4, ERI2, CALML3, KRT37, NIT2,
COX10, TRIAP1, TRIOBP, POU4F2, CD244, DDX19A, ERGIC3, TEX30, CYP7A1, MAGEA12, MAGEA1, INTS14, CEP295, ERC1, H3C1, DNAJC24, OR2J3, PPEF1, MANSC1, MRPS14, ATRAID, GALR1, CCDC82, SPIN2A, LYRM4,
ADGRE2, TSKU, TAS2R10, ARL5A, PTPRD, DGUOK, GNG10, KCNMB4, IRX4, DRC8, NPVF, MGMT, GSAP, METTL1, SLC22A11, IL27RA, SIX3, PARK7, PSTPIP1, SLC25A12, COX7C, OGN, APLNR, MRPS30, BBIP1,
TEFM, UQCR10, ECI1, TMEM186, HOXA10, ZWILCH, STAG3L4, SSX1, ADAM3A, NHP2, RABL3, HOMER2, ATP5ME, DNAJC28, FARS2, FZD1, DNAJB12, LDLRAD4, EMC8, SCN7A, RFX7, MRPL40, CCDC90B, UMPS, MTIF2,
NLRP1, CCDC25, DCC, UTP14A, MRPL52, C12orf43, MYO1F, PWP1, MRPL3, CD86, RANBP1, NAA40, CD84, PTPN11, CLIC2, MOS, ASB13, FBXL4, SNUPN, H2BC15, EMC1, METTL22, ERVMER34-1, GTF3C2, RWDD3,
GLT8D1, QTGAL
